Organism: Homo sapiens
Source: Harmonizome dataset CMAP Signatures of Differentially Expressed Genes for Small Molecules
Set type: small molecule perturbation
Association: gene-small molecule associations by differential expression of gene following small molecule perturbation
Measurement: gene expression by microarray

Increased expression (100):
ACTL8 AFG2B AHI1 AKAP11 AKAP12 ALS2CL APLP2 ARNT AXIN1 C1RL C22orf46P CALB2 CASP2 CATSPERZ CCNT2 CCPG1 CD1A CD82 CSF1 CTNNBIP1 CTSV DNMT3A DUSP2 DZANK1 ENTPD4
ERAP1 EXOC7 F5 FARP1 FZD7 FZR1 GLUD2 GRAMD1C H2AC15 HIF1AN HSPA12A IGHA1 IKBKB ING4 IPO8 KCNK12 KIF3C KLF9 LAT2 LDLRAD4 LHX6 LPIN2 MAP2K5 MAP3K5 MAP4
MARK4 MAST4 MED31 NDRG4 NFKBIL1 PASK PAWR PCSK7 PDK2 PDZRN3 PEX5 PHF20L1 PIN1 PKD1 PLEKHM1 PLPPR2 PNRC1 POLH PPIP5K1 PPP3R1 PRODH PTPRF RARA RFNG RNF2
RPL23AP32 RRAGB RSPH14 RUFY3 SCGB2A2 SCN11A SEMA4G SIDT2 SLC17A2 SLC24A3 SLC6A8 SLC7A1 SPRY2 TESC TGM2 TH TNKS TRAK1 TSPAN9 TTC38 VAV2 ZFAND6 ZFP36L2 ZNF324 ZNF710

Decreased expression (98):
IRF2BP1, F8, VWA1, DUSP5, PRRG1, KIZ, KLHL36, LRRC61, SLC25A23, ATG2A, TNRC6B, RGP1, GLCE, SLC9A2, ELSPBP1, ATF3, ABHD17B, PAQR6, PADI2, PLA2G10, CUEDC1, ADPRM, KCNMB3, VGF, ALG12,
IRF9, DHX35, CAPN5, SIRT2, SHROOM2, SYT17, TMEM62, CIDEC, PKN1, CHKB, PISD, ZXDC, RAB3IL1, IFNAR2, RTL10, COCH, REEP1, TDRD1, ROBO1, CLDN15, CA11, WDCP, ARMC6, MOGS, MAPK12,
LAMA5, ATAD5, KMT5A, ZNF586, ZFP69B, GNL3LP1, CLUHP3, CWF19L1, ZNF692, CORO1A, CHAC1, PTPRG, RPRM, LOC390998, WDR4, GAMT, CENPT, RNF170, C9orf40, H2AC14, CISH, ATP13A2, CLSPN, SYBU, SLC25A40,
HGSNAT, ZMAT5, TAP1, KLF3, ARHGEF5, ACADSB, ENTPD7, EVPL, DNMBP, CYP20A1, BCORL1, MPI, TMC7, FBXO22, GNB1L, SSBP3, KCNN4, PCDHA6, SPSB1, DAPP1, ADAM15, NKAIN1, PRRG2

Set: thiamphenicol-7033
